KANSL3
Homo sapiens, CM4AI KOLF21J CRISPRi Gene Perturbation Atlas, Harmonizome

Up-regulated genes (353):
ABHD17A, ACADS, ACP3, ADAM8, ADAMTS18, ADAT3, ADGRB2, ADIPOR2, ADPRH, AGTR1, AIFM2, AKR1E2, ALX1, ANKLE1, ANKRD10, ANKRD53, APOBEC3G, APTX, ARG1, ARHGAP6, ARHGAP9, ARMCX5-GPRASP2, ARSL, ART1, ASIC1,
ASXL3, ATAD3A, ATXN10, AUH, AWAT1, BATF3, BCAP31, BCAS1, BMP8A, BNIPL, BORCS6, BST1, BTN1A1, C11orf86, C14orf39, C1orf115, C6orf163, CCDC121, CD24, CD7, CD96, CDH18, CEND1, CHAC2, CHLSN,
CHST3, CIMAP3, CLC, CLDN18, CLDN2, CLDN20, CLIC6, CNGB3, CNNM1, COQ5, CORO1A, CR1, CRCP, CRIPTO, CRYGS, CSNK2A3, CTSA, CUBN, CXCL2, CYP27B1, DCDC2, DESI2, DGKG, DHRS3, DHRS9,
DOK1, DUSP3, DUSP9, DYRK1B, DYRK4, ECRG4, EEF1A1, EFCAB10, EFCAB9, EHD2, EIF4A1, EIF4EBP1, EIF5A, ELMOD1, ELP1, EPHA7, EPHA8, EPHX1, EPS8L1, ETV2, EVA1A, EVI2B, EVPL, EXO5, EYS,
F12, FAM124A, FAM171A2, FANK1, FBXL14, FCGBP, FKBP14, FLRT2, FN3KRP, FOXO4, GALNT12, GCLC, GCNA, GFAP, GFRA1, GHRHR, GIP, GIPC3, GJD3, GK5, GLRA3, GMPR2, GNAT2, GNG8, GOLGA8A,
GOLGA8Q, GPR161, GPR18, GPR34, GSTP1, GSTT2B, GTPBP2, GUCA1B, H4C16, H4C2, HCRT, HLTF, HSD11B1, HSF2BP, HYAL3, HYKK, IFFO2, IFI6, IFNLR1, IGSF22, IL17RA, IL2RB, INHBA, INMT, INSL6,
INSYN1, KCND1, KCNJ11, KCNV2, KIN, KIRREL2, LBHD1, LGALS7B, LGMN, LIMK2, LOC124902694, LPXN, LRIG2, LRRC66, LRRC7, LSM12, LSM4, MAOB, MAP1LC3B2, MCM3, MCM5, MEIS2, MFAP3, MINAR1, MINDY1,
MRFAP1L2, MROH7, MRPL44, MSL2, MST1R, MTCL3, MUC1, MYBL2, NBPF20, NDNF, NDRG2, NFE2, NFKBIL1, NFYB, NGEF, NHSL1, NIPA1, NOS2, NR1I2, NRIP1, NRIP3, NRL, NRM, NRROS, NUDT10,
OPLAH, OPN1SW, OR2A25, OR8A1, OTOGL, P2RY11, PAFAH2, PAOX, PARP2, PCDHA9, PCDHGA11, PCDHGA2, PCSK1N, PDCD1, PDCD1LG2, PDE11A, PDE12, PDE4D, PEAK3, PFDN4, PFN4, PGRMC1, PHLPP2, PKD1L1, PKHD1L1,
PKLR, PLA2G2D, PLA2G4A, PLD1, PLEKHJ1, PLXDC1, PODNL1, POPDC1, PP2D1, PPIL3, PPM1M, PRIMA1, PRKG2, PRMT7, PSMB1, PSMB2, PSMC1, PTGES, PYROXD1, RAB11FIP1, RAB35, RAB6A, RASGEF1C, RBBP8, RBM11,
RBM20, RBM43, RENBP, RHCE, RNF19B, RPL11, RPL7A, RPS12, RPS26, RPS9, RSPH1, RTKN, RUNDC3B, SAP25, SCAF8, SCUBE2, SEPHS2, SERPINB4, SF3B4, SFN, SFRP5, SHANK1, SHE, SHF, SHISA2,
SIK1, SKIDA1, SLBP, SLC16A3, SLC24A4, SLC26A8, SLC38A8, SLX9, SMARCC2, SMARCD3, SMC1B, SMIM10, SMTNL2, SNRPA1, SOD1, SOX2, SPATA16, SPDYE17, SPINT1, SPRYD3, SRSF6, SRSF9, SSC5D, ST6GALNAC4, STK33,
STYK1, SUDS3, SYT12, TAC1, TAF1C, TAF4, TDG, TECPR2, TEDC1, TENT5C, TIFA, TIMM8B, TKT, TMED2, TMEM106A, TMEM184B, TMEM191C, TMEM200B, TMEM74B, TMPRSS2, TOR1B, TPTE, TRIM58, TRIM72, TRIQK,
TRMT61B, TRPC3, TSKU, TSPAN16, TTC31, TUBAL3, TYW1B, UBA3, UROD, USP18, VSTM5, WDR88, WNT3, XKR8, YPEL4, ZC3H12A, ZFYVE1, ZNF177, ZNF180, ZNF223, ZNF415, ZNF469, ZNF471, ZNF540, ZNF653,
ZNF674, ZNF700, ZNHIT2
